Gene list: Ivabradine (hydrochloride)_A498
Species: Homo sapiens
Database: Harmonizome dataset Tahoe Therapeutics Tahoe 100M Perturbation Atlas
Description: Ivabradine (hydrochloride) perturbation in A498 cell line (Tahoe Therapeutics)
Set type: drug perturbation
Association: gene-drug perturbation associations by differential expression of gene following drug perturbation
Measurement: gene expression by RNA-seq

Increased expression (100):
- SERPINE1 (serpin family E member 1)
- CCL2 (C-C motif chemokine ligand 2)
- MYH9 (myosin heavy chain 9)
- ATP13A3 (ATPase 13A3)
- FTH1 (ferritin heavy chain 1)
- CSF1 (colony stimulating factor 1)
- PTBP3 (polypyrimidine tract binding protein 3)
- UGCG (UDP-glucose ceramide glucosyltransferase)
- DENND2B (DENN domain containing 2B)
- ANKRD33B (ankyrin repeat domain 33B)
- CADM1 (cell adhesion molecule 1)
- WAC (WW domain containing adaptor with coiled-coil)
- DYRK1A (dual specificity tyrosine phosphorylation regulated kinase 1A)
- LRRFIP2 (LRR binding FLII interacting protein 2)
- YWHAQ (tyrosine 3-monooxygenase/tryptophan 5-monooxygenase activation protein theta)
- ANKRD10 (ankyrin repeat domain 10)
- PTPRJ (protein tyrosine phosphatase receptor type J)
- ANKRD11 (ankyrin repeat domain 11)
- MSN (moesin)
- MDM2 (MDM2 proto-oncogene)
- ICAM1 (intercellular adhesion molecule 1)
- KMT2E (lysine methyltransferase 2E (inactive))
- WDR43 (WD repeat domain 43)
- NRIP1 (nuclear receptor interacting protein 1)
- GLS2 (glutaminase 2)
- MARCHF6 (membrane associated ring-CH-type finger 6)
- UBE2G1 (ubiquitin conjugating enzyme E2 G1)
- G0S2 (G0/G1 switch 2)
- PALS2 (protein associated with LIN7 2, MAGUK p55 family member)
- FLNA (filamin A)
- YWHAG (tyrosine 3-monooxygenase/tryptophan 5-monooxygenase activation protein gamma)
- DDIT4 (DNA damage inducible transcript 4)
- MYO10 (myosin X)
- RALA (RAS like proto-oncogene A)
- VCAM1 (vascular cell adhesion molecule 1)
- POTEF (POTE ankyrin domain family member F)
- USP3 (ubiquitin specific peptidase 3)
- RNF145 (ring finger protein 145)
- COL4A1 (collagen type IV alpha 1 chain)
- ADAM17 (ADAM metallopeptidase domain 17)
- SMAD3 (SMAD family member 3)
- BHLHE40 (basic helix-loop-helix family member e40)
- RBM39 (RNA binding motif protein 39)
- LUC7L3 (LUC7 like 3 pre-mRNA splicing factor)
- SPAG9 (sperm associated antigen 9)
- APP (amyloid beta precursor protein)
- KMT2C (lysine methyltransferase 2C)
- LENG8 (leukocyte receptor cluster member 8)
- KDM6A (lysine demethylase 6A)
- PABPC1 (poly(A) binding protein cytoplasmic 1)
- CPEB2 (cytoplasmic polyadenylation element binding protein 2)
- RPL3 (ribosomal protein L3)
- PCBP2 (poly(rC) binding protein 2)
- NFKBIA (NFKB inhibitor alpha)
- PPP1CB (protein phosphatase 1 catalytic subunit beta)
- DHX9 (DExH-box helicase 9)
- UBE2D3 (ubiquitin conjugating enzyme E2 D3)
- COL7A1 (collagen type VII alpha 1 chain)
- ABTB2 (ankyrin repeat and BTB domain containing 2)
- ZFP36L1 (ZFP36 like 1 zinc finger CCCH-type)
- QKI (QKI, KH domain containing RNA binding)
- ZBTB10 (zinc finger and BTB domain containing 10)
- PPP1R15B (protein phosphatase 1 regulatory subunit 15B)
- POLR2B (RNA polymerase II subunit B)
- ABCA1 (ATP binding cassette subfamily A member 1)
- AZIN1 (antizyme inhibitor 1)
- SRRT (serrate, RNA effector molecule)
- RBM33 (RNA binding motif protein 33)
- AGFG1 (ArfGAP with FG repeats 1)
- DENND5A (DENN domain containing 5A)
- NAMPT (nicotinamide phosphoribosyltransferase)
- ELF3 (E74 like ETS transcription factor 3)
- RAB8B (RAB8B, member RAS oncogene family)
- TFG (trafficking from ER to golgi regulator)
- TBL1XR1 (TBL1X/Y related 1)
- BAZ1B (bromodomain adjacent to zinc finger domain 1B)
- TNIP1 (TNFAIP3 interacting protein 1)
- TGFB2 (transforming growth factor beta 2)
- CXCL2 (C-X-C motif chemokine ligand 2)
- ITGAV (integrin subunit alpha V)
- CUL3 (cullin 3)
- OSBPL3 (oxysterol binding protein like 3)
- PTK2 (protein tyrosine kinase 2)
- CXCL3 (C-X-C motif chemokine ligand 3)
- HYCC2 (hyccin PI4KA lipid kinase complex subunit 2)
- IGFN1 (immunoglobulin like and fibronectin type III domain containing 1)
- CYB5R3 (cytochrome b5 reductase 3)
- PTP4A2 (protein tyrosine phosphatase 4A2)
- CREB3L2 (cAMP responsive element binding protein 3 like 2)
- HNRNPU (heterogeneous nuclear ribonucleoprotein U)
- ABI1 (abl interactor 1)
- PTPN12 (protein tyrosine phosphatase non-receptor type 12)
- NAP1L1 (nucleosome assembly protein 1 like 1)
- PAN3 (poly(A) specific ribonuclease subunit PAN3)
- SLMAP (sarcolemma associated protein)
- MIER1 (MIER1 transcriptional regulator)
- TRIO (trio Rho guanine nucleotide exchange factor)
- MLLT10 (MLLT10 histone lysine methyltransferase DOT1L cofactor)
- ITPR3 (inositol 1,4,5-trisphosphate receptor type 3)
- YTHDC1 (YTH N6-methyladenosine RNA binding protein C1)

Decreased expression (100):
IGFBP3, FRMD4A, VIM, GAPDH, HSPA5, TMSB10, ASPH, HSP90B1, GPC6, FTL, EXT1, CD44, HLA-B, TXNRD1, RPS6, ZSWIM6, TPT1, UBC, B2M, MAP1B, RPL35A, ZC3HAV1, IQGAP1, HM13, CTSD,
SEC31A, ZBTB20, HSPB1, GOLGB1, PDE4D, RIGI, RPL12, CA12, PDIA3, IFIT2, CXCL8, BLZF1, SP100, RPS19, RPL8, CANX, VCL, RPL34, RABGEF1, RRBP1, CREB5, RPL19, RPLP1, PLOD2, SLC7A11,
TFPI2, RPS5, AKAP9, KCNMA1, EGR1, RPS24, ANXA2, CALU, IFI16, ARPC2, CALR, CP, DCBLD2, RPS4X, ABL2, MT2A, EHBP1, PFN1, SOD2, NAV2, RNF213, RPL28, ARIH1, SDCBP, PRKCA,
RAI14, TUBA1B, MYADM, LGALS1, SLC31A1, BICD1, IFIH1, SETX, ZCCHC7, RND3, S100A10, SCD, HSP90AA1, TAX1BP1, SPDYA, PARP14, RPL26, HIBADH, OSMR, HDAC9, SCFD2, IARS1, TANC2, RAB7A, PLIN2
